Organism: Homo sapiens
Source: Enrichr library HDSigDB Human 2021
Set type: gene signatures collected for Huntington's disease research
Resource: https://www.hdinhd.org/

Genes (586):
R3HDM1, GCDH, NFX1, BRINP2, PWP2, SLC16A3, HEATR5B, MYBBP1A, NPY1R, MYO1A, OLFM1, TRIM47, TMEM176A, ACAD8, SEPTIN10, FFAR3, OAS1, UBA1, ZNF324, TANGO2, TRAPPC6A, SAMD4A, CFAP53, DGKH, FAHD2A,
SCUBE1, PLXND1, RNF10, CHPT1, DLX3, RHBDL1, GRINA, EMILIN1, VPS33A, PLEC, TLN2, FAM53A, NEURL4, DDX18, SLC12A4, KASH5, APBA2, UBIAD1, LCMT1, SYNGR2, MACROD1, NOMO3, ZSWIM5, SMTN, PC,
FIG4, DPP9, CD59, SERPINI1, MOV10, TH, DISP2, CRYBB2, RAB7B, TMEM132A, ABHD5, GNB3, SNAP25, SMARCD3, SH2D5, BMP2, TAX1BP3, NIBAN3, NIT1, ARHGEF28, EML5, AKR1B15, SSPN, MAPK8IP1, STAC,
TNNC2, HID1, TRMU, PTPN18, GRHPR, AUH, PCOLCE2, OASL, GPR42, GLUL, DLK1, HLA-DOA, CABIN1, VAC14, CHRNB4, RABAC1, CFD, SLU7, TPBGL, KCTD6, HYAL1, PLA2G2C, IFT80, HAMP, GRK5,
RAB26, HTATIP2, MRPL4, FYB1, USP18, AKT3, ABCA12, STAP2, FJX1, CCDC159, TNPO1, WFDC1, TMEM176B, FKBP7, GOLGA7B, ECH1, ACADL, HTRA2, MTURN, AATF, ACTN2, TDRD5, FEZ1, CRELD2, TACC2,
CAPG, GPLD1, SHROOM3, GALK1, SH3BGR, RIMBP3, SELENOS, DENND5A, KCNIP3, GSTM1, LRRC8D, PLXDC1, SMPDL3B, HADHB, IFFO1, LINGO1, ORMDL2, HCN2, PBXIP1, CCDC122, AMOTL2, NUP210, NUDT8, TESC, ZAR1,
WFS1, PLEKHB1, AFMID, HOGA1, SCGB1C2, ELOVL3, STAT5B, MPND, HOXD4, CIRBP, FAM20C, RGS13, ZBED5, NUDT17, CDK18, PRMT8, BAG3, GPR146, MCAM, NFKB2, IL17RE, COL5A1, NECTIN1, SLC35D2, KCTD16,
IFNAR1, RIT1, VPS8, SGPP2, SGCE, ANKRD17, ZFPM1, RPS6KA1, PRAG1, PFKL, SIL1, SFXN5, SCGB1C1, CHKB, DAP, GSTA1, BEND6, TMEM220, QRSL1, RCN3, CALML4, SSC4D, TRIM37, ORAI3, PI4KB,
HMOX1, RSPH9, CYBC1, LPCAT2, GOLM1, SERPINF1, IFI44L, PLCB4, IQGAP3, GRIN2C, NTF4, TPSAB1, IFITM3, TMEM38A, ASCL1, SNX32, SIRT4, SDC2, ALAS1, EHD3, ING3, TLE3, CACNB1, TMBIM1, PCDH1,
AGRP, BMP7, MAPK13, COL4A1, OSBPL5, DERL3, YPEL3, PPIP5K2, CCDC22, TMEM205, PPM1J, FETUB, LDHB, YIPF2, GAS2, RAB3D, DEPDC5, DHX34, TTC13, ATP1A1, ARHGEF40, NRBP2, CRYM, KAZALD1, CLCNKA,
FBXL20, IFITM1, FEM1B, GALNT12, TMEM255B, MYCN, CHGB, TTC17, DPEP3, MICAL2, HMGCR, SPP2, HIGD1A, PCOLCE, CYB5B, SLIT3, P3H3, TEAD1, KRT8, SLC33A2, TSPAN1, AKR1B10, TPSB2, EPB41L4A, ING4,
PROCA1, SQLE, DOK1, RSRP1, ACBD4, CIBAR2, PITHD1, ATAT1, FAM162A, SOX12, R3HCC1, TMEM132E, HIBADH, SMPD5, ANO10, ITGA7, DRC4, ALG11, GALNT9, REM2, FAM3A, UBE4B, SLCO3A1, TCTA, L3HYPDH,
PKN1, APP, MTHFD1L, LPXN, CKB, SEZ6, SEZ6L, CXXC1, GSTA5, ARRDC2, IFITM2, TTLL9, KCNAB3, ARNT2, NMRK1, SLC50A1, ENOPH1, EPAS1, RIMBP3B, FKBP14, CADM1, IGFBP6, ITGA3, TNNT2, GIPR,
LY6D, MRM1, CLK1, PKDCC, OPTN, LANCL1, PMM1, ATP11A, MCUB, TYW1, THNSL2, CD74, TMEM218, ANKS3, RGS9, GABARAPL3, OTUD7A, PDE4DIP, SNAI2, NAPA, SYP, HPCA, ZDHHC1, MCM5, KISS1R,
AGL, TTC7B, MTA1, RRH, FBXO36, NKD1, SNCG, CRAT, SLC25A26, ASPHD2, GNPAT, PRRT4, GPHRB, LRRC52, ARMCX2, SCG5, ELL3, DHODH, CDKN1C, SLC10A4, MTUS2, RNF217, APOC2, MFSD2A, PPFIBP2,
MIOS, REC8, VASN, FGF21, PRKN, HAPLN2, TMEM54, SCG2, IZUMO4, CELA1, CHCHD2, AHSP, HR, APOOL, ID1, MUS81, HTRA4, IRF2BPL, OSGIN1, TESMIN, S100A16, ABRACL, MIS18A, PRKCA, TMEM179B,
GSTA2, PCDHA5, ADHFE1, POLE, CLCNKB, GRK2, PHC1, PAOX, TSC22D3, TWF2, LOXL3, P2RX2, PDLIM4, SHKBP1, OR1J4, ECI1, PIP5KL1, CCK, ADORA1, WNT10A, ZNF692, RIMBP3C, USP41P, NOMO1, FLNA,
HABP4, ITFG2, CILP, CD300LB, RPS6KA5, RNF207, CLSTN1, MSS51, GSE1, GALM, MIPOL1, NRN1L, NGLY1, MBD1, MAD1L1, TRAPPC9, VNN1, KLHDC8B, KLHL2, ARAP1, PNCK, NFYB, CHAF1A, TXNIP, ZNF496,
TCEA3, AJUBA, IRF3, NPEPL1, TXLNA, CEP250, GAMT, ISL1, SGMS2, COASY, GSTM5, ZMIZ2, WNT5A, DLL4, EFTUD2, TAPBPL, STYXL1, GMPPB, CNPY4, SBF2, MAPK6, SPARC, PXMP4, UBE2L6, SBF1,
CLU, RARA, FBXO8, GSTA3, ACSF3, NOMO2, PPFIA2, SHOX2, HEATR5A, KLC3, DHRS11, FASN, STK38L, COX4I2, P2RY6, SPTAN1, POLD1, CHST1, SLC2A4, KRT18, DNMT3B, TYW1B, BET1L, TONSL, PRODH,
DDC, IL17RC, ACY3, NUDT6, PFKP, SEZ6L2, CSAD, CDIN1, SBDS, RGS11, KLHL35, EFEMP2, CORO1A, EPHX1, SYTL1, MDGA1, POMGNT2, OR1J2, CDC25B, L1CAM, RPUSD3, BCAM, ARMCX6, WDR45, RBP4,
PRDX5, SPIDR, MORN2, ALDH5A1, EPSTI1, PCED1A, GADD45A, CBX8, CA11, CHCHD2P9, CLK4, GABARAPL1, DCLK1, SERPINB6, FASTK, HCST, MSRA, TRIM36, MCOLN1, SMARCAL1, SGK1, FAHD2B, ECE2, YPEL4, TRPV2,
MAU2, GPHRA, MCCC2, FAM110B, NEDD4L, ARHGEF4, A4GALT, PRPF38B, MEI1, NRN1, SIRT3, RASL11A, GALNT14, ZNF324B, ZNF597, MAT2B, TEKT4, RAD52, ADM, SGSM2, PNOC, SH3BP4, RFLNB, NOL3, WDR35,
CGN, WWC1, ENO3, MTERF4, WIF1, MAN1A2, QDPR, HES1, MGAT5B, GPX8, SPACA6

Gene list: PC12 Htt-Q74 Vs PC12 Htt-Q23 Upon 120 H Of Induction PMID28499347
Study: PMID:28499347
